Hydrocortisone-56 mg/kg in Corn Oil-Rat-Bone marrow-5d
Rattus norvegicus, Enrichr library DrugMatrix

Set type: genes differentially expressed in rat or human cells and tissues after a compound
Resource: https://ntp.niehs.nih.gov/drugmatrix/

Up-regulated or higher (295):
Abcb10, Abhd8, Acyp1, Adam10, Adamts1, Adora3, Adrb2, Alad, Alas2, Alox15, Alox5ap, Amfr, Apeh, Arf5, Asns, Atosb, Atp5mc1, Atp5mf, Baat, Babam2, Banf1, Bcas2, Bnip3l, Bola3, Bsdc1,
Bud31, C17h6orf62-ps1, C18h18orf32, C1h9orf40, C1qb, C1qc, C2, Ca2, Canx, Capn15, Ccdc47, Ccna2, Ccng1, Ccni, Cd36, Cd44, Cd48, Cd63, Cdc25b, Cdca4, Cdr2, Cept1, Chst10, Chtopl1, Ciao2a,
Clta, Cltc, Cnn2, Copb2, Cpeb4, Creg1, Cs, Ctbp1, Ctla2a, Ctsd, Ctsz, Cul3, Cxcl12, Cyb5a, Cycs, Dapk1, Dek, Dhrs1, Dhrs11, Dnase1l3, Dnd1, Dnmt1, Dohh, Dstn, Dusp2,
Dusp7, Dynll1, Eef1e1, Eif2ak1, Eif2s2, Eif4a1, Eif4ebp1, Eif5, Eif5b-ps1, Emb, Esd, Fabp4, Fads1, Fam117a, Fam89b, Fcna, Fcnb, Fech, Gabarap, Gadd45a, Gars1, Gch1, Gclm, Gda, Gdi2,
Ghdc, Gja1, Glod5, Gpx3, Gspt1, Gsta2, Guk1, Gypc, Hectd1, Hemgn, Hipk1, HIST1H4B, Hk1, Hmbs, Hmg20b, Hmga2, Hmox1, Hnrnpf, Hopx, Hp, Hrg, Hspa5, Hspa8, Ibsp, Ifit1,
Ifrd2, Igfbp3, Ilk, Immt, Inhbe, Irf1, Irf7, Isca1, Itgb1, Katnbl1, Kcna2, Kel, Kgd4, Khk, Pnp, Lage3, Lars1, Lbr, Lcp1, Ldhal1, Lilrb4, LOC100912041, LOC120102456, LOC366772, LOC685883,
Lrba, Lyz2, Macir, Mag, Manf, Mcm4, Mdc1, Mdh2, Memo1, Minpp1, Mki67, Mkrn1, Mmp14, Mmp2, Mpc1, Mpst, Mrpl41, Mrpl53, Mrps5, Mrto4, Mthfd2, Mylk2, Ndufb5, Nedd4l, Nfe2,
Nipsnap3a, Nlgn2, Nmnat3, Nop58, Notch2, Nptn, Nptxr, Nsmaf, Nup153, Nxt1, Oas1k, P4hb, Pabir1, Pacsin2, Pcbp1, Pck2, Pdia3, Pecr, Pet100, Pgk1, Picalm, Pilrb2l2, Pip4k2a, Pip5k1b, Pklr,
Plac8, Plpp5, Popdc2, Ppp1r9b, Ppp4r3a, Prdx2, Prdx4, Prkag1, Prkar2a, Prph, Prps1, Psat1, Psenen, Psma5, Psmb7, Psmd4, Psme3, Rab27a, Rab5if, Ran, Rb1, Rbm3, Rbm8a, Rec114, RGD1563521,
Rgs2, Rhoa, Rmdn3, Rnf10, Rnf187, Rpl23, Rpl32, Rps5, Rps7-ps20, Rrp7a, Rsad2, Sars1, Sdcbp, Sdf2l1, Selenof, Selenop, Serpini2, Sert1, Sertad2, Shmt2, Slc20a1, Slc3a2, Slc40a1, Slc4a1, Slc7a5,
Slpi, Smox, Snw1, Snx3, Sod2, Srd5a3, Srm, Srsf11, Ssr2, Stmp1, Tacc3, Tacr1, Taldo1, Tceal8, Tfdp1, Tfrc, Timm23, Timm8a1, Tln2, Tmcc2, Tmed2, Tmem14c, Tmem176a, Tnfsf13, Top1,
Tpm4, Trak2, Trir, Tsc22d4, Tspan8, Tuba1b, Tubb5, Txn1, Ucp2, Urah, Usp32, Usp7, Vcam1, Vim, Vmp1, Vps51, Vsir, Yars1, Ybx3, Zfp638

Down-regulated or lower (305):
Arrdc1, Txnip, Erp29, Lsm5, Anp32a, Stat2, Sh3bgrl3, S100a4, Zfp219, Atp5mc2, Pum3, Lyl1, Dennd6a, Vps72, RT1-Da, Nme1, Eef1b2, Dnajc9, Ubl3, Tlnrd1, Syvn1, Trappc1, Rbm10, Psmd2, Nsun2,
Sec11a, Ndufa5, Cln6, Cdv3l1, Rbm22, Wipf1, Msl2, Tcp1, Glcci1, Rbpms2, Slu7, Cndp1, Cdkn2c, LOC685548, Sirt7, Rps8, Akap17a, Atp6v0b, Ostf1, Rps17, Anp32e, Fcmr, Stk38, Stk10, Fbxo9,
Cyb561a3, Arhgap45, Rnpep, Tmem256, Coq7, Adgre5, Cdipt, Mogs, Pnrc1, Psme4, Cdk1, Cox18, Rpl39, Cd74, Septin1, Strip1, Pik3cd, Gpsm3, Macroh2a1, Ccdc12, Per1, Cfl1, Tbce, Mta2, Rfc3,
Lsm14a, Vps11, Wbp2, Fancd2, Itpa, Zfp868, Lig4, Usp33, Sparc, Zfand6, Ndufa3, Hmgb2, Vps29, Npm1, Phf2, Ankrd10, Il2rg, Sf3b2, Ralgps2, Smc1a, Rpl10a, Rtl8a, Spcs3, Tmem50a, Sae1,
Rrp1, Cdip1, Rpia, Atg101, Osbpl9, Arhgef18, Pts, Mesd, Tmem134, Ppp2r5c, Hbs1l, Tln1, Tpt1, Lypla2, Rasa3, Uqcrc2, Psmb3, Tagln2, Ap2m1, Polr2g, Rpl10, Cotl1, Ap1s2, Kif15, Rnps1,
Tab1, Yju2b, Cnpy3, Cep85, Ptp4a3, Prr14, Cdc45, Mtarc2, Prr13, Akr1a1, Fmnl3, Rps3a, Mavs, Tmem43, C1qa, Npc2, Syk, Limd2, C1qbp, Smim14, Hmgn1, Dennd4b, Rack1, Cert1, Rpl6,
Hmgb1, Tomm22, Cggbp1, Smarcc1, Unc93b1, Racgap1, Rps11, Hdgfl2, Msl3, Hacd2, Gmfg, Cnot10, Nudt16l1, Asic3, Usp3, Ppp1r18, Cbfb, Clk4, Blk, Pmvk, Ube2r2, Tle5, Cd37, Ebf1, Ndufb8,
Lcn2, Mob2, Kmt5c, Psmd13, Gstp1, Tmem131l, Dync1i2, Lmo4, Eif3h, Rab11a, Ints13, Srgn, Wdr1, Sub1, Cdk11bl1, Atp6ap2, Stx4, Pkib, Farsb, Fundc1, B3GNT1, Cnot9, Nid2, Cxxc5, S100a9,
Hnrnpk, Mat2b, Fermt3, Prg2, Grk2, Git2, Pgam1, Atp6v1c1, Pitpnm1, Adprs, Zmat2, Stmn1, Clp1, Ccdc22, Cib1, Kifc1, St3gal6, Tyrobp, Ppp1ca, Atg16l1, Ypel3, Serbp1, Gnb1, Ldha, Arhgdib,
Calm3, Tnip1, Son, Ncoa1, Bloc1s2, Ip6k1, Gripap1, Baz1b, Pgls, Arid1b, Rpl21, Chd3, Lsp1, Cmtm7, Klc2, Sit1, Hmgn3, Etnk1, Fbxo11, Hip1r, Col1a1, Cdca8, Hdac1, Copz1, Anapc5,
Commd8, Cnp, Ptpn6, Ypel4, Arl5c, Nup210, Dpp4, Gbe1, Rab4b, Cd53, Fgl2, Trappc2, Lsm8, Hnrnpm, Tes, Mif, Rassf5, Diaph1, Acsl4, Cox5a, Ssx2ip, Pan3, Ddx54, Luc7l2, Zfp36l2,
Tmed9, Atg12, Rfc1, Serf2, Arrb2, Haus4, Mvd, Fbxo7, Cox7a2l, Sart3, Sesn1, Sod1, Bst1, Sumo3, Fth1, Flna, Morc3, Bri3, Vdac2, Atp5mc3, Gle1, Cops4, Prkd2, Casp2, Map4k2,
Ckap5, Anapc4, Skap2, Mrpl28, RT1-DMb
